SBI-0640756_A498
Homo sapiens, Harmonizome dataset Tahoe Therapeutics Tahoe 100M Perturbation Atlas

SBI-0640756 perturbation in A498 cell line (Tahoe Therapeutics)

Set type: drug perturbation
Association: gene-drug perturbation associations by differential expression of gene following drug perturbation
Measurement: gene expression by RNA-seq

Increased expression (100):
TXNRD1 ASPH GLIS3 TOP2A PLOD2 IRS2 SCD CA12 PBX1 FTL MT2A NAMPT GPC5 MGST1 TFPI CENPF OSMR CALM2 CBX3 NRP1 DOCK5 TMSB10 COL4A1 TSHZ2 ETV6
EHBP1 ICAM1 IMMP2L RPL4 RNF213 EIF1 CP ARL6IP1 MYH9 RDH10 VCL RPL12 APOL1 HSP90AB1 SMAD3 NRP2 UACA FTH1 PARP4 MKI67 B2M AFF1 SRRM2 ACTN4 ADAM9
ZFP36L1 PHLDB2 RPS2 TBL1XR1 RPL23 FBXL17 EIF4H OXR1 JAK1 BCL6 ZMYND8 IFITM3 APP ANXA1 RBMS1 SRGAP1 AHI1 NRIP1 NUCKS1 TPI1 RPL13A PFKP EIF2AK2 ACSL3 TGFB2
HADHA SAA2 FUS CKAP4 RPL35 SLC4A4 LOC102724023 RRBP1 CNBP CRIM1 TMOD3 RPS19 DHRS3 MYO9A BICC1 RPS15A HLA-C ALDH1A1 LRRFIP1 NFE2L1 ITSN1 SKAP2 SRRM1 RPS3 MSH2

Decreased expression (100):
IGFBP3, CXCL8, VIM, GPC6, FRMD4A, TRIO, HSPA5, ZCCHC7, SOD2, GAPDH, CADM1, SPAG9, NDRG1, KCNMA1, RABGEF1, ZFAND3, AGAP1, EXT1, COPA, NAV2, FMNL2, RAB1A, COG5, IARS1, SEC31A,
NUFIP2, ARIH1, TTC3, UBA6, RAI14, POTEF, PAX8, MAP4K4, COG6, SDCBP, BIRC6, BLZF1, SETX, ZC3HAV1, SND1, COPB1, GFPT1, PDIA3, RAB7A, PDIA6, MON2, TFPI2, RAB2A, CALU, ACBD3,
ANKRD11, ANKRD33B, FNIP1, ANKIB1, SUCO, NDEL1, SBF2, MORF4L2, SEC24A, SQSTM1, PPP1R15B, TRA2A, NFKB1, FAM107B, ATP13A3, HMGA1, SCFD2, PSME4, SPDYA, HELZ, LIMS1, AKT3, TSC22D2, ITPR1, MAP1B,
RIGI, ABL2, HSPB1, DNAJC3, SRP54, GOLGB1, TMEM263, ABCA1, UBAP2, ANKRD17, SPARC, MARCHF6, CLIP2, RUNX1, PNPLA8, RND3, SAMD4A, GOLGA4, RNF220, MDM2, CNOT1, RPS6KC1, CREB5, FNDC3A, AFTPH
